# Vemurafenib_NCI-H2347

Organism: Homo sapiens
Source: Harmonizome dataset Tahoe Therapeutics Tahoe 100M Perturbation Atlas
Set type: drug perturbation
Association: gene-drug perturbation associations by differential expression of gene following drug perturbation
Measurement: gene expression by RNA-seq

Vemurafenib perturbation in NCI-H2347 cell line (Tahoe Therapeutics)

Increased expression (100):
HSP90AA1 YWHAZ HSP90B1 HSPA5 GRB10 ACTG1 NDRG1 ELL2 ERO1A NPM1 FNDC3B ABTB2 ZFP36L1 EZR PABPC1 FAM13A LAMC2 TRIO TOP1 HSP90AB1 HSPA8 AHNAK MBOAT2 DTNA DSPP
UBC RAB7A CTNNA1 CTNNB1 EGR1 TMSB4X MARCHF6 ZFAND3 PLEC UBA6 DYRK1A RAD21 KDM5B LDHA IQGAP1 LMNA FOS RAB11FIP1 COPA RYBP RHOA AFF4 RLF BZW1 EEF1A1
RCOR1 SLC2A3 S100A6 MAP4K4 NFKB1 MAP1B NUMB TSC22D2 HSPA9 SDC4 IFRD1 KRT7 TPM3 ABL2 LAMB3 CANX RAB1A WDFY2 MSN RBM39 POTEF G0S2 ARIH1 MYH9 CALR
PUM1 MXD1 PTK2 ANXA2 SPAG9 MKLN1 BLZF1 PRRC2C EIF2AK2 PPP1R15A HMGB2 RREB1 USP3 KDM3A TRA2A FLNB NAMPT TNFAIP3 YME1L1 TMSB10 COPB1 ARRDC3 PTPRJ RBM25 SLMAP

Decreased expression (100):
- FTL (ferritin light chain)
- FN1 (fibronectin 1)
- GAPDH (glyceraldehyde-3-phosphate dehydrogenase)
- ASPH (aspartate beta-hydroxylase)
- ALCAM (activated leukocyte cell adhesion molecule)
- TXNIP (thioredoxin interacting protein)
- EFNA5 (ephrin A5)
- SAMD4A (sterile alpha motif domain containing 4A)
- RPL37A (ribosomal protein L37a)
- EXT1 (exostosin glycosyltransferase 1)
- DCBLD2 (discoidin, CUB and LCCL domain containing 2)
- RBM47 (RNA binding motif protein 47)
- RPS29 (ribosomal protein S29)
- CASK (calcium/calmodulin dependent serine protein kinase)
- ITGA2 (integrin subunit alpha 2)
- ZBTB20 (zinc finger and BTB domain containing 20)
- IFI6 (interferon alpha inducible protein 6)
- ARHGAP20 (Rho GTPase activating protein 20)
- LIMCH1 (LIM and calponin homology domains 1)
- FBXO32 (F-box protein 32)
- ARHGEF3 (Rho guanine nucleotide exchange factor 3)
- PGBD5 (piggyBac transposable element derived 5)
- IGFBP3 (insulin like growth factor binding protein 3)
- ETV6 (ETS variant transcription factor 6)
- RPL35A (ribosomal protein L35a)
- HMGA1 (high mobility group AT-hook 1)
- LMO7 (LIM domain 7)
- OSMR (oncostatin M receptor)
- VCL (vinculin)
- RPL31 (ribosomal protein L31)
- BPTF (bromodomain PHD finger transcription factor)
- PPP2R3A (protein phosphatase 2 regulatory subunit B''alpha)
- MBNL1 (muscleblind like splicing regulator 1)
- RPL11 (ribosomal protein L11)
- ATXN1 (ataxin 1)
- RPS27 (ribosomal protein S27)
- PATJ (PATJ crumbs cell polarity complex component)
- RPS12 (ribosomal protein S12)
- OCLN (occludin)
- CREB3L2 (cAMP responsive element binding protein 3 like 2)
- CD109 (CD109 molecule)
- NTN4 (netrin 4)
- NSMCE2 (NSE2 SUMO ligase component of SMC5/6 complex)
- RAD51B (RAD51 paralog B)
- AKAP9 (A-kinase anchoring protein 9)
- DSCAM (DS cell adhesion molecule)
- FBXO34 (F-box protein 34)
- SH3RF1 (SH3 domain containing ring finger 1)
- LPP (LIM domain containing preferred translocation partner in lipoma)
- ARHGAP5 (Rho GTPase activating protein 5)
- SEMA3A (semaphorin 3A)
- RPS25 (ribosomal protein S25)
- MGST1 (microsomal glutathione S-transferase 1)
- RNF19A (ring finger protein 19A, RBR E3 ubiquitin protein ligase)
- RPS13 (ribosomal protein S13)
- RPS6 (ribosomal protein S6)
- GLCCI1 (glucocorticoid induced 1)
- SVIL (supervillin)
- MACC1 (MET transcriptional regulator MACC1)
- EGFR (epidermal growth factor receptor)
- IFITM3 (interferon induced transmembrane protein 3)
- NR3C2 (nuclear receptor subfamily 3 group C member 2)
- LOC112694756 (uncharaterized LOC112694756)
- CPNE8 (copine 8)
- PHF3 (PHD finger protein 3)
- HNRNPH1 (heterogeneous nuclear ribonucleoprotein H1)
- N4BP2L2 (NEDD4 binding protein 2 like 2)
- NRIP1 (nuclear receptor interacting protein 1)
- NR3C1 (nuclear receptor subfamily 3 group C member 1)
- COL8A1 (collagen type VIII alpha 1 chain)
- ARB2A (ARB2 cotranscriptional regulator A)
- FAM3C (FAM3 metabolism regulating signaling molecule C)
- UQCRB (ubiquinol-cytochrome c reductase binding protein)
- CEP350 (centrosomal protein 350)
- PALLD (palladin, cytoskeletal associated protein)
- TNFRSF21 (TNF receptor superfamily member 21)
- PCNX4 (pecanex 4)
- MAP4K3 (mitogen-activated protein kinase kinase kinase kinase 3)
- INPP4B (inositol polyphosphate-4-phosphatase type II B)
- SH3RF2 (SH3 domain containing ring finger 2)
- DLC1 (DLC1 Rho GTPase activating protein)
- RPS3 (ribosomal protein S3)
- MBNL2 (muscleblind like splicing regulator 2)
- FHIT (fragile histidine triad diadenosine triphosphatase)
- RALGPS2 (Ral GEF with PH domain and SH3 binding motif 2)
- MAML2 (mastermind like transcriptional coactivator 2)
- ERBIN (erbb2 interacting protein)
- FRMD5 (FERM domain containing 5)
- CD46 (CD46 molecule)
- THRB (thyroid hormone receptor beta)
- PPARG (peroxisome proliferator activated receptor gamma)
- ERGIC1 (endoplasmic reticulum-golgi intermediate compartment 1)
- ASH1L (ASH1 like histone lysine methyltransferase)
- VPS13B (vacuolar protein sorting 13 homolog B)
- PPP1R12B (protein phosphatase 1 regulatory subunit 12B)
- HDAC8 (histone deacetylase 8)
- SLC20A2 (solute carrier family 20 member 2)
- EXOC4 (exocyst complex component 4)
- FER (FER tyrosine kinase)
- FNIP1 (folliculin interacting protein 1)
